Organism: Homo sapiens
Source: Enrichr library LINCS L1000 Chem Pert
Set type: genes differentially expressed after treatment with a drug or compound
Resource: https://clue.io/

Up-regulated or higher (48):
ADO, AGR2, AGT, AMFR, ATP11B, CALCA, CDKN1C, CHGB, CLDN10, CLU, CSF2RB, CXCL13, DDX3Y, EAPP, EID1, EIF1AY, GATA3, GSTM3, H2AC6, H2BC12, H2BC12L, H2BC5, HCLS1, HOXC6, HSPA8,
IFIT1, ITM2A, JADE2, KCNJ16, KDM5D, LRRN3, LTF, NEFL, NTS, PAPSS2, POSTN, PRUNE2, PSPH, PTGDS, PTGER4, RAC2, RPS4Y1, SLC4A4, SPAG4, SRGN, ST6GALNAC2, TIMM22, VIM

Down-regulated or lower (64):
ACKR3 ADRB2 AKR1B10 AKR1C1 AKR1C2 AOPEP ARHGEF3 C2CD2 CA12 CCL2 CCN1 CCN2 CD24 CMAHP CXCL5 CYP4B1 EMX2 EREG ESR1 ETS2 F13A1 FBLN1 FOSL2 GBP1 GPX2
H1-10 HBB HEBP2 HES1 HNRNPA3 HNRNPDL IGFBP2 IGHD JUP KAZN KRT23 KYNU LIMS1 MAFB MAN1A1 MMD MSX1 NMU OLFML2B PALLD PALMD PDZRN3 RBM47 RND3 SDC2
SELENOP SERPINB2 SINHCAF SMAD1 TCF4 TFPI2 TLR4 TM4SF1 TSEN2 TSPAN7 VAV3 VCAN VEGFA XIST

Gene list: LJP005 SKBR3 3H-XMD16-144-3.33
